CPC006 HT29 24H-BRD-K10705233-40.0
Homo sapiens, Enrichr library LINCS L1000 Chem Pert

Set type: genes differentially expressed after treatment with a drug or compound
Resource: https://clue.io/

Up-regulated or higher (208):
AASS, ABI2, ACP1, ACP2, ACTG1, ACTN2, ADCYAP1, ADH5, AGO2, AK2, AKR1B1, AKR1C2, AKT3, ALDH9A1, ANG, ANGPT2, ANKRA2, ANKRD12, ANP32A, ANXA2P1, ANXA2P2, APEH, APOE, ARHGAP28, ARHGEF15,
ARHGEF3, ASRGL1, ATAD2, ATG10, ATG9A, ATP2A3, ATXN2L, AVP, B3GALT1, B9D2, BAZ2A, BCKDK, BCL10, BCL6, BNC2, BTG3, C11ORF48, C2CD5, C5, CACNA1D, CACNA2D3, CACNB2, CACYBP, CALM1, CAPG,
CAPN10, CAPZA2, CARD10, CASP6, CAT, CAV1, CAV2, CAV3, CBLL1, CCDC106, CCDC144A, CCKAR, CCL25, CCR3, CCR9, CD81, CDC14A, CDC40, CDH3, CDHR1, CEBPD, CENPI, CEP76, CFH, CLCN3,
CLDN7, CLEC4M, CLN3, CLN8, COL1A1, COLGALT2, CORO2B, CORT, COTL1, CPD, CRBN, CREB1, CSDE1, CTRB2, DCAF10, DCAF11, DCAF6, DCC, DCK, DDX18, DDX31, DLEC1, DNMT3L, DPM2, DSG2,
DTL, DUSP22, EDEM3, EHD1, EI24, EIF1AX, ENDOU, EOLA1, EP300, EPB41L3, EPHA3, EPN2, EPOR, ERGIC3, ERLIN1, ESR1, ETV2, EZH1, FAM149B1, FAM53C, FBXO11, FDFT1, FOXF1, FOXRED2, FRMPD1,
FSCN1, GABRB3, GBX2, GCFC2, GDI2, GFI1, GNA11, GOLGA1, GPC4, GRID2, GRM4, GTF2H2B, GTF2H3, GTSE1, H3C3, H4C1, HAX1, HEMK1, HIGD1B, HIGD2A, HLF, HLTF, HNF4G, HNRNPH2, HSD17B11,
HTR5A, ICAM3, IGF1R, IL17RC, INTS3, IRS4, ITGB5, ITGB6, ITSN2, JPT2, JUN, LINC03124, MAGOHB, MAIP1, MPC2, MPIG6B, NOTCH1, NPBWR2, NPRL3, OR2B2, PAX4, PCDH7, PKP3, PLCE1, PLS1,
PMM2, POLD4, PPARG, PRKAG2, PROS1, PTK2B, RABL6, RAC2, REEP5, RPA2, RPS5, RPS6KA1, RRP8, SCCPDH, SDHAF3, SH3BP5, SLC27A3, SMC1A, SORBS3, SPACA9, SPATA6, STIMATE, SYK, TBC1D1, TCERG1,
TMEM258, TRAP1, TRIM13, UNC93B1, USP14, UTP25, VAV3, VWA7

Down-regulated or lower (248):
CDC123, PTPN21, BCAR3, EFHC1, SMYD3, DUSP3, FXYD5, ALPL, COA1, CHRNA5, LRRC41, ACOT13, COL4A6, FKBP14, ELF5, TIMM17B, CD6, ELOVL5, ASB8, CTTN, FUBP1, CHD9, CACNG2, ALOX12B, CLEC5A,
CRYAB, GAS7, ACRV1, CES3, TGFBR2, FCAR, EIF4G1, DYNC1H1, JMJD6, RAB27A, GDF2, ATP6V1A, IKBKE, ALOX5, CHST3, PTPRC, HAMP, KCNK15, ZC2HC1C, ANGPT2, YRDC, ADCK2, DOT1L, CD86, GP2,
FERMT2, ZNF862, TOR1A, NRAS, CCDC40, ADAMTS2, DAXX, ELMO1, RPL39L, EGFR, CYP2D6, H2AC6, NUP133, GNB3, DCAKD, ADAM12, COL5A1, GRIA3, PPP1R13B, COX5B, PIP4K2B, H2BC5, ALAD, CPOX, ASTN1,
CDKL5, GIP, GPLD1, CLDN11, CCL18, GK, FXYD3, ACTA1, ANXA2, ADAMTS7, ANKHD1, GUCA2B, CALU, GFI1B, CCDC33, CDH18, GRK3, AMBRA1, HAL, CSGALNACT2, PAFAH1B3, FRAT1, ARHGDIB, ADCY1, ARSB,
CCPG1, GNAS, EPO, FBXO5, CRK, GUCY1A2, LAGE3, KIFBP, FRAT2, ACTR5, CCNK, IL1B, C14orf93, TFDP1, CNOT4, ARHGAP26, CIAO3, ASB1, STAT5B, CHRNA4, DEGS1, GNPDA1, UBE2A, BBS7, CENPA,
ANXA5, ADGRE3, OXCT1, NR4A2, CACNG1, ASXL1, ABHD2, GTF2A1, CLDN9, CD164, FOLH1, CDHR5, ASNS, CNIH1, CDC42EP3, CYP1A1, COX6A1, GOLGA7, DLX4, ARIH2, ADRB2, LHCGR, AGK, FGF18, CREBZF,
EPHA3, ATP8B4, TIMM10B, GPX7, ARAP3, HROB, ANKLE2, DNAAF1, CYP2C9, APPBP2, HNRNPC, LHFPL6, ARHGEF10, ADGRA2, GPATCH3, RAB31, CDH2, CDC16, TXNL4B, APAF1, MYL9, EGFL6, DSCC1, DDOST, NR1H2,
EPHA4, CPNE6, BCL6, ADAM5, SACK1E, NCK2, HPCA, H2AC8, SYNRG, IL1R1, ATP5MJ, PRKCD, CDC14A, ATP6V0A1, DDB2, SMC4, AMD1, ANO10, PLCB3, H2AC4, ACOT7, SLC37A4, GABPB1, TSPAN4, GINS3,
NENF, CD84, CAPN1, FBXW4P1, TRAM2, ARHGEF40, RPN1, ARL1, FGFR2, ITGB5, B4GALT7, CETP, PSME2, DLG1, AKAP8L, HMGCS1, WASF3, SUGCT, PAFAH1B1, ALOX12, APOA1, CD47, RALA, SATB1, BTN3A1,
GP9, GABRG2, C7, BDH2, ARL2, EIF4EBP1, GABRA5, AGGF1, AMH, LSR, ARMC8, APP, GMIP, ANXA3, DBN1, BDH1, BACH1, CAPRIN1, OPLAH, KIF14, CCL22, ACTB, EED
